MECR
Homo sapiens, CM4AI KOLF21J CRISPRi Gene Perturbation Atlas, Harmonizome

Up-regulated genes (254):
ABCA8, ABHD15, ABO, ACSF3, ADAM8, ADAT3, ADGRE1, ADH7, ADM5, ALOX15, ALOX15B, AMBP, AMH, ANKRD22, ANKRD50, ANKS6, AP1S3, AQP9, ARHGAP36, B3GNT3, BAHCC1, BAZ1A, BIN2, BOD1L2, C11orf87,
C11orf91, C1QL4, C2CD4B, C5AR2, C8orf89, CAPN8, CAPZA2, CBY2, CCDC73, CCL5, CD33, CD99, CES4A, CFAP52, CHRM4, CIAO2A, CIBAR2, CNNM2, CNTNAP4, COASY, CORO6, CPEB4, CPN2, CPT1A, CREBRF,
CTXN2, CX3CR1, CXCL17, CXCL2, CXCR2, CYP2D6, DAW1, DGCR6, DGKI, DHRS9, DNAJC16, DNLZ, DPRX, DRC1, DRP2, DUSP16, DUXB, DYDC1, EBLN1, EDRF1, ELF4, ENDOU, EPHB1, ETV2, F7,
FADS6, FAM217A, FATE1, FCHSD1, FIBIN, FMO1, FMOD, FRAT1, GAL, GATA6, GBP6, GFRAL, GGN, GIMAP4, GLOD5, GNPAT, GPR132, GPR141, GPR55, GREM1, GRIN3B, H2BC12L, H3C3, H4C15, HAMP,
HEATR9, HRH1, IDO2, IFT70A, IQSEC2, ISCA2, ISL1, IZUMO4, KCNA3, KCNC2, KCNC3, KIF4A, KIF4B, LDHAL6A, LILRA5, LKAAEAR1, LOC124902694, LPO, LSMEM1, LST1, MAEL, MAGEA12, MAGEL2, MAJIN, MAP4K3,
MARCHF10, MB, MFF, MRPL41, MS4A15, MTTP, MUC6, MUSTN1, MYH7B, MYOCD, MYOF, NADSYN1, NEU4, NIPAL4, NKX6-1, NLRP10, NLRP7, NOD2, NPFFR2, NPNT, NR1I3, NUTM2D, NXPE2, OR2AG1, OR4D1,
OXT, PADI6, PAWR, PCDH20, PCDHGA9, PDE6A, PDE6C, PDE8B, PI15, PIWIL3, PKD2L1, PLA2G5, PLAAT4, PLK5, PNMA2, POTEI, PPP1R2, PPP1R27, PPP1R3G, PPP2R2B, PRG4, PRLHR, PRR29, PRSS21, PSAPL1,
PSD2, PTPN20, RAB9A, RANBP3L, RDH16, RIMBP2, RMND1, RO60, RPS18, RPS7, RSL24D1, RXRG, S100A1, SAG, SAXO5, SCN10A, SCRG1, SDSL, SH2D1B, SHOX2, SIGLEC11, SIX2, SLC11A2, SLC25A37, SLC26A1,
SLC36A3, SLC6A17, SLC6A2, SLC6A3, SLC7A9, SLMAP, SMLR1, SNX30, SPATA32, SPATA9, SPNS2, SPOCK2, SPX, STK11, SYCP2, TAGAP, TAS2R19, TAS2R4, TBC1D28, TCAF2, TCP11, TGM1, TGM6, THOP1, TIMD4,
TLE6, TLR6, TMC3, TMEM225B, TMPRSS4, TMPRSS7, TMTC2, TNFRSF10D, TNFSF10, TPD52L1, TPPP, TRIM74, TRPV5, TTC33, TTC36, TUBB8, TXNDC2, UBE2L5, XPO5, YIPF3, ZACN, ZAP70, ZBTB11, ZC3H12D, ZC3H8,
ZMYND12, ZMYND15, ZNF683, ZNF829
